Gene list: Apalutamide_Hs 766T
Species: Homo sapiens
Database: Harmonizome dataset Tahoe Therapeutics Tahoe 100M Perturbation Atlas
Description: Apalutamide perturbation in Hs 766T cell line (Tahoe Therapeutics)
Set type: drug perturbation
Association: gene-drug perturbation associations by differential expression of gene following drug perturbation
Measurement: gene expression by RNA-seq

Increased expression (100):
- NRIP1 (nuclear receptor interacting protein 1)
- CD55 (CD55 molecule (Cromer blood group))
- FOXO1 (forkhead box O1)
- PALM2AKAP2 (PALM2 and AKAP2 fusion)
- PDLIM5 (PDZ and LIM domain 5)
- MTSS1 (MTSS I-BAR domain containing 1)
- IL1RAPL1 (interleukin 1 receptor accessory protein like 1)
- FLNB (filamin B)
- ST3GAL6 (ST3 beta-galactoside alpha-2,3-sialyltransferase 6)
- DOCK5 (dedicator of cytokinesis 5)
- SMAD3 (SMAD family member 3)
- LMO7 (LIM domain 7)
- RAI14 (retinoic acid induced 14)
- TRIO (trio Rho guanine nucleotide exchange factor)
- BCAR3 (BCAR3 adaptor protein, NSP family member)
- MECOM (MDS1 and EVI1 complex locus)
- BCL2L1 (BCL2 like 1)
- NEK7 (NIMA related kinase 7)
- PDE4D (phosphodiesterase 4D)
- PRELID2 (PRELI domain containing 2)
- RASAL2 (RAS protein activator like 2)
- ADAMTS16 (ADAM metallopeptidase with thrombospondin type 1 motif 16)
- DOCK9 (dedicator of cytokinesis 9)
- AOPEP (aminopeptidase O (putative))
- DPYD (dihydropyrimidine dehydrogenase)
- SULF1 (sulfatase 1)
- FNDC3B (fibronectin type III domain containing 3B)
- CEMIP (cell migration inducing hyaluronidase 1)
- MBNL1 (muscleblind like splicing regulator 1)
- MYH9 (myosin heavy chain 9)
- VCL (vinculin)
- MPRIP (myosin phosphatase Rho interacting protein)
- RIN2 (Ras and Rab interactor 2)
- MYOF (myoferlin)
- CAPRIN2 (caprin family member 2)
- ITGA2 (integrin subunit alpha 2)
- MACF1 (microtubule actin crosslinking factor 1)
- BMAL2 (basic helix-loop-helix ARNT like 2)
- OSMR (oncostatin M receptor)
- AMOTL1 (angiomotin like 1)
- SMYD3 (SET and MYND domain containing 3)
- EPB41L1 (erythrocyte membrane protein band 4.1 like 1)
- AKAP13 (A-kinase anchoring protein 13)
- EFNA5 (ephrin A5)
- KIAA1217 (KIAA1217)
- ITGBL1 (integrin subunit beta like 1)
- PICALM (phosphatidylinositol binding clathrin assembly protein)
- HSD17B2 (hydroxysteroid 17-beta dehydrogenase 2)
- HIVEP3 (HIVEP zinc finger 3)
- PHLDB2 (pleckstrin homology like domain family B member 2)
- NCOA3 (nuclear receptor coactivator 3)
- DST (dystonin)
- FOXP1 (forkhead box P1)
- TSC22D1 (TSC22 domain family member 1)
- EXOC4 (exocyst complex component 4)
- HIVEP2 (HIVEP zinc finger 2)
- TBC1D8 (TBC1 domain family member 8)
- MSN (moesin)
- DDAH1 (dimethylarginine dimethylaminohydrolase 1)
- TNS3 (tensin 3)
- LUZP1 (leucine zipper protein 1)
- NAB1 (NGFI-A binding protein 1)
- DDX60L (DExD/H-box 60 like)
- ITCH (itchy E3 ubiquitin protein ligase)
- ANKRD33B (ankyrin repeat domain 33B)
- SLTM (SAFB like transcription modulator)
- CDH11 (cadherin 11)
- RAD51B (RAD51 paralog B)
- FNIP1 (folliculin interacting protein 1)
- SEPTIN9 (septin 9)
- PSD3 (pleckstrin and Sec7 domain containing 3)
- ASAP2 (ArfGAP with SH3 domain, ankyrin repeat and PH domain 2)
- ZEB1 (zinc finger E-box binding homeobox 1)
- UTRN (utrophin)
- RABGAP1L (RAB GTPase activating protein 1 like)
- C4BPB (complement component 4 binding protein beta)
- PARP4 (poly(ADP-ribose) polymerase family member 4)
- ETS1 (ETS proto-oncogene 1, transcription factor)
- EXOC6B (exocyst complex component 6B)
- NRG1 (neuregulin 1)
- ASPH (aspartate beta-hydroxylase)
- THSD4 (thrombospondin type 1 domain containing 4)
- MEGF6 (multiple EGF like domains 6)
- BLCAP (BLCAP apoptosis inducing factor)
- ATXN1 (ataxin 1)
- SETX (senataxin)
- TJP1 (tight junction protein 1)
- KLF12 (KLF transcription factor 12)
- HDAC9 (histone deacetylase 9)
- KLF7 (KLF transcription factor 7)
- OSBPL3 (oxysterol binding protein like 3)
- PPFIBP1 (PPFIB scaffold protein 1)
- ITSN1 (intersectin 1)
- TENM4 (teneurin transmembrane protein 4)
- IQCJ-SCHIP1 (IQCJ-SCHIP1 readthrough)
- SLC35F3 (solute carrier family 35 member F3)
- IMMP2L (inner mitochondrial membrane peptidase subunit 2)
- ANO6 (anoctamin 6)
- FAM107B (family with sequence similarity 107 member B)
- PLXNA2 (plexin A2)

Decreased expression (100):
GAPDH, PTMA, NDRG1, TMSB10, MT2A, B2M, RPS6, RPS21, TIMP3, S100A10, TPT1, CLU, RPS8, RPLP2, RPS13, RPS19, HSP90B1, IFITM3, RPL11, TMSB4X, ENO1, RPS3, RPLP1, GNAS, KRT17,
STC1, FTL, LMNA, RPS12, LDHA, IFITM1, HLA-B, PGK1, S100A6, RPL23, S100A9, RPL8, RPL37, S100A2, RPL12, RPL37A, RPS25, NUCKS1, RPL35A, RPS23, LOC112694756, SH3BGRL3, MARCKS, RPL19, CAV1,
PSMA7, YWHAB, ARL6IP1, S100A11, RPS24, RPS29, PPDPF, RPL34, RPS14, MT1X, RPL31, EIF1, RPS27, RPL26, DSTN, RPS27A, RPL36, RPLP0, RPL32, YBX1, LGALS1, ATP1B1, RPL35, GOLGA4, ANXA1,
PKM, CNRIP1, RPL7A, RACK1, IFI6, VDAC1, RPS11, HSPA5, RPL27A, ERO1A, KTN1, RPL28, IFIT2, RPL9, RPS16, SERPINE1, EIF2S2, HSP90AB1, RPL5, COX4I1, PFN1, TOP2A, RPS17, PRRC2C, UQCRB
